# CST6

Organism: Homo sapiens
Source: Harmonizome dataset CM4AI KOLF21J CRISPRi Gene Perturbation Atlas
Set type: gene perturbation
Association: gene-gene perturbation associations by differential expression of gene A following perturbation of gene B
Measurement: gene expression by RNA-seq

cystatin E/M. The cystatin superfamily encompasses proteins that contain multiple cystatin-like sequences. Some of the members are active cysteine protease inhibitors, while others have lost or perhaps never acquired this inhibitory activity. There are three inhibitory families in the superfamily, including the type 1 cystatins (stefins), type 2 cystatins and the kininogens. The type 2 cystatin proteins are a class of cysteine proteinase inhibitors found in a variety of human fluids and secretions, where they appear to provide protective functions. This gene encodes a cystatin from the type 2 family, which is down-regulated in metastatic breast tumor cells as compared to primary tumor cells. Loss of expression is likely associated with the progression of a primary tumor to a metastatic phenotype. [provided by RefSeq, Jul 2008] (NCBI Entrez Gene Database, 1474)

Increased expression (176):
LY6S, SERPINB5, AHSG, RHAG, C10orf67, SLC7A9, PTCRA, CEP295NL, F2RL3, PPBP, OR10A6, APBB1IP, RTP3, VAX2, MBOAT4, OTP, PAX6, MNX1, NR0B1, SLC11A1, DDN, TRIM15, SPINK4, FGD6, SLC5A7,
PLEK, OCM2, C19orf67, MRC1, VSX1, PNOC, ADAT3, GNG13, ATOH1, RIMBP3C, DLL4, MEIKIN, CLEC5A, TDRD9, BIRC7, STRA8, C11orf87, MYOM3, SHCBP1L, GRP, CSRP3, TFF2, TMPRSS3, SMLR1, CIMIP2B,
SCEL, ZNF728, DEFB108B, EIF2S3B, SLURP2, TMEM270, TERB2, CLEC20A, DEFB131A, EZHIP, H4C15, C1orf232, SMPX, WNT16, PRLHR, GUCA1C, TAS2R30, GGT6, GGT5, GHSR, PTP4A1, INSRR, GJD2, RGS21, ADIG,
LSG1, OR7D2, KCND3, LY6K, OR52E5, LITAFD, ACY3, SLC6A13, PCDHGB2, MORC1, B4GALNT2, SLC13A5, BARHL2, PSG9, ORM2, DBX2, CARD9, OR3A3, CROCC2, SLC4A1, KCNV1, KAZALD1, CPA2, CDHR5, ADAMDEC1,
PPP1R14D, CYP26B1, HOPX, RFPL1, PATE4, ENDOU, MUC7, PLGLB1, TMPRSS15, LRRC31, SRD5A2, ADRA1B, PPP1R3A, FCER1G, PGM5, GOLGA8M, ASCL3, R3HDML, FAM81B, ITGA8, FAM9B, GRAP2, PAGE2B, SFTA2, LMX1B,
EOMES, POTEE, OR56B4, NUTM2F, WNT3, SFXN5, LASP1, NOTCH3, PUDP, CPT1A, CHST12, MTMR7, APEX2, PEBP4, DLAT, CBLIF, PCTP, MARVELD3, GABRD, ATP6V0E2, NFYB, OGA, SH3GLB1, PAQR4, WDR20,
ZCCHC9, SELENOK, SUCLG2, TRIOBP, VPS37D, SPIN2B, OVOL2, KDM1B, C1QTNF6, MVP, POGK, SURF2, TSPAN33, TMCC1, CACTIN, ZNF230, RTF2, CXCR4, OTOF, SLCO2B1, NFAM1, TNNI1, ACTA2, PRMT2IP, BNIP1,
BACH1

Decreased expression (86):
ANKMY2, HES2, FCRL5, STT3A, RAB7B, ASIC2, TMEM185A, KCNK6, TBK1, HTR4, GPR179, FAM161B, CCN3, TWIST1, ISLR2, ITIH4, ATP8B4, INA, ALPG, ANGPTL8, MYL10, PCP4L1, GPR85, UTS2, MAG,
MTNR1B, RAB44, WEE2, TAL2, RBKS, KLF1, SLC6A12, CRYBB3, KLHL6, CLEC4D, UBQLNL, PSG3, ZNF132, PLA2G5, SMYD1, LAMB3, CRLF1, ZFP36L2, RNASEL, CKAP5, VCX3B, FGF23, BHLHE40, RNGTT, GHRL,
USP35, KIFAP3, TGFBRAP1, KRCC1, RUFY4, YY1AP1, MRPL36, GREB1L, KLHDC4, GCDH, CFAP43, C19orf84, MYO1D, TICRR, TNMD, CPD, GRB10, UCHL3, MRO, MT2A, TIGD3, GRK7, HPS3, ZNF582, COPA,
VASH2, DNAJC12, WFS1, TMTC3, ERGIC3, ZNF678, NHEJ1, RANBP2, POLL, ST8SIA1, FNTB
